Gene set: GSE110178 4 V 3 TRANYLCYPROMINE MOUSE
Species: Mus musculus
Database: Enrichr library RummaGEO DrugPerturbations 2025
Study: GSE110178
Set type: genes differentially expressed after treatment with a drug or compound
Resource: https://rummageo.com/

Up-regulated or higher (1089):
Padi2 Cfap20dc Gnaq Parp12 Hmces Adamts20 Dab2 Kifbp Ptger4 Ccl28 Siglec1 Plxna3 Pak4 Slc44a1 Qtrt2 Ubqln2 Eml4 Map7 Ube2z Tmem268 Sema4c Cd27 Tns1 Cdkn2c Slc12a2
Inpp4b Sox12 Asph Macroh2a2 Rnf114 Zbtb43 Rbm38 Smarcd1 Niban2 Mfge8 Bmpr2 Luzp1 Acvr2a Itga3 Rabgap1 Zmat3 Rassf8 Lratd2 Plxna1 Cobll1 S100a10 Sltm Cracd Usp40 Nxpe3
F11r Rbm43 Neo1 Smad6 Hip1 Fyn Mdm2 Traf4 Plxnb2 Anxa1 Ptgfrn Gpr137b L3mbtl3 Capn2 Nol4l Itgb5 Plekha5 Qpct Amigo2 Ctla4 Stat3 Plxnc1 Bcl2l1 Cd48 Bloc1s2
Serpinb2 Ptgis Sox5 Marchf9 Ctsl Oosp1 Tshz2 Lyset Clip2 Ptgs1 Htr1b Amph Sox7 Magee1 Camk2d Islr Alas2 Gpam Pde11a Rnf150 Cmtm4 Itm2a Slc30a4 Fkbp1a Eeig1
Prrg2 Icos Hmgn1 Mmp8 Vps8 Atp1a1 Socs5 Parn Mc5r Basp1 Atmin Epb41l1 Map3k12 Tmem243 Stxbp4 Ston2 Inppl1 Phtf2 Repin1 Ctnnd1 Rcn3 Brpf3 Auts2 Espn Ift80
Csrnp1 Itgae Prdx1 Nabp1 Elf2 Ezr Ccr2 Tmem135 Slc39a8 Krit1 Mettl27 Sh3glb1 Irf2 Pear1 Cmtm8 Gnl3l Nxph4 Arl4c Tpsg1 Klf5 Aig1 Gpr39 Rabgap1l Tpst1 Erlin2
Tnfrsf19 Smarcc1 Jun Sparc Gpc1 Eeig2 Dcun1d4 Milr1 Rfx3 Faf2 Map3k5 Dram1 Tmem164 Syt11 Elfn1 Esam Rps6ka2 Col4a1 Sytl5 Cbx1 Mef2c Plk2 Plcb3 Tmtc2 Rnase6
Sct Srsf9 Slc25a23 Tcf7l2 Ahcyl2 Tes Zdhhc23 Bmp1 Prdx4 Sall2 Dtx4 Cyb5b Grk3 Gsap Gpx8 Gramd1c Smad1 Scara3 Afap1l1 Sgpl1 Col13a1 Cep170b Klhl3 Nedd4 Pag1
Unc5c Ophn1 Tjp1 Diablo Asb2 Rhobtb3 Smurf2 Ano3 Tal1 Csrp2 Pdk3 Bpnt1 Zg16 Ahdc1 Rai14 Selp Tbc1d12 Ccdc120 Csnk1e Fyb1 Myct1 Tor1aip2 Zhx3 Ipo11 Rabep1
Rasa4 Dusp2 Efemp1 Pcdh1 Clec1b Myo6 Ttyh2 Lgals9 Gnptab Arhgef9 Pcdh9 Adgrl2 F2r Iffo1 Arhgef12 Fubp3 Efhc2 Phlpp1 Gata1 Igfbp5 Pip5k1b Havcr2 Tdrd3 Il1rap Wwtr1
Zfta Ckap4 Tnfsf10 Gata2 Flrt2 Elovl4 Ccnt2 Lrrc1 Fhl2 Hmgcs1 Ablim1 Asb1 Wdr13 Pogz Dglucy Itgb4 Aplp1 Pogk Cdc42ep1 Igsf8 Adgra2 Areg Irf8 Papss2 Tacc1
Crispld2 Foxa1 Dazl D630045J12Rik Il13ra1 Ccdc92 Ryr1 Arhgap12 Il17ra Nkg7 Cdk8 Kctd5 Gpr161 Klhl2 Pdlim5 Ei24 Rasl11a Plcl2 Wwc2 Tmem51 Fyttd1 Ltbp3 Aldh1l2 Clip3 B3gnt3
Adcy6 Adora2b Hbegf Lrrc9 Fam171a2 Selplg Dmtf1 Lrrc49 Lamtor3 Mbd5 Aqp9 Tyms Irs2 Runx2 Ccnd3 Agrn Dyrk3 Nhsl1 Sulf2 Hey2 Ube3c Apbb1 Fam32a Trim35 Katnal1
Zfpm1 Sema4d Pros1 Zfp365 Cux1 Vps37b Slain1 Meis2 Gch1 Cd2ap Tle3 Fzd2 Hacd2 Shox2 Sh3d19 Lrp1 Stxbp1 Sgms1 Atp6v1g1 Csad S100a6 Ttc28 Igfbp7 Agpat5 Bzw2
Slc7a8 Tnfsf4 Ms4a2 Gpc3 Whrn Fosb Rnf149 Cibar1 Lrrc8c Zfp711 Ptpn3 Erg Arnt2 Ctnnb1 Znrf3 Kcnk5 Dse Psd3 Nuak1 Sinhcaf Atp9a Mpzl1 Shank3 Ehd2 Prmt1
Gpr85 Prtg Ca8 Faah Ctr9 Rarg Foxo3 Cxxc5 Lmo7 Tnni1 Tsen34 Lpl Fetub Gcnt2 Igf2bp3 Igsf9 Dnajc1 Spin4 Zfp423 Plxdc2 Lrrtm1 Mov10 Flt1 Dtna Commd3
Gpr12 Abcg2 Ptp4a3 Cdh2 Stard3nl Crk Atp2b4 Msi2 Hacd4 F2rl1 Cd74 Epdr1 Trp53i11 Pde4d Impact Lypd6 Vash1 Tulp3 Usp49 Adgra3 Maml3 Rprd1a Trim62 Cask Mast2
Smug1 Msto1 Pdrg1 Tnfrsf25 Kctd15 Snx30 Rab37 Lrrc3 Lzts2 Gimap1 Lamc1 Grb10 Ccdc181 Bex3 Far2 Hoxa11 Tanc1 Ctxn1 Trpv2 Id2 Fads3 Gtse1 Cx3cl1 Itgb3 Fcer1a
Diaph2 Septin3 Trim56 Spata6 Ptms Tnfsf9 Itprid2 Foxp1 Otud7b Ncoa3 Nectin3 Sell Jam3 Myorg Cyp26a1 Degs1 Zfp740 Col19a1 Ccdc85c Myadm Zbtb46 Rftn1 Celsr2 Plek Plekhm3
Crlf3 Cldn12 Txndc5 Rab15 Ndst1 Zdhhc12 Ptpn14 Des Nlrp10 Cacng8 B3gnt7 Eef2k Pacc1 Sapcd1 Adamts3 Egln3 Ifngr2 Ugdh Nab2 Zfp703 Hlf Tnks2 Maob Zscan21 Tbc1d4
Serpine2 Osbpl3 H1f10 Hdc Kank2 Zfp37 Ppic Hs3st5 Slc44a2 Dmwd Sppl3 Nsf Vsig10 Tcf24 Khdrbs3 Gfi1 Stk39 Icam1 Myl4 Niban1 Adgrl1 Slc46a3 Entrep1 Zfp827 Trim24
Zdhhc15 Serpinf1 Erf Pacsin3 Tmem64 Arhgef25 Rnf180 Skp2 Hkdc1 Spns2 Wdr59 Ust Rnf141 Samd4b Maoa Spry2 Tll1 Fzr1 Speg Ahi1 Zfp385a Cd93 Lrrc28 Ipo4 Slc40a1
Gpr55 Satb1 Prkd3 Abl1 Adam17 Arhgef40 Adgre1 Gdi1 Nrip1 Nck2 Zfp503 Lgals1 Tmem176a Golm2 Tmsb10 Fgf1 Nynrin Asphd2 Sbk1 Atcay Atf6 Cops4 Twsg1 Kcnk2 Garre1
Egfl7 Gas2l3 Ranbp17 Akt3 Glrx3 Tmem63b Ppard Mmp15 Dapp1 Itpripl1 Kif1c Il12a Slc37a3 Hycc1 Anpep Tle4 Slc35f2 Rbbp7 Rnf10 Abl2 Sgcb Msh2 Epha7 Mtfp1 Mex3b
Zfyve1 Unc119b Galnt6 Nphp1 Itk Agpat4 Ppp1r16b Mdfic Zfp521 Ca2 Rexo5 Slc22a3 Kank3 P2rx7 Gfpt2 Mindy4 Atp6v0a1 Endod1 Rab12 Smox Mpg Spart Bcl2l11 Mtap Thsd1
Itga5 Atp10a Slc35d1 Itgb7 Dhrs3 Rab11a Krt9 Ids Tmem109 Dusp3 Ninl Tgif2 Kcnh2 Otub2 Chl1 Rab40b Mlec Mamdc2 Cdkn1a Thbs2 Otud4 Hgf Gmnn Mdga1 Usp6nl
Slc7a6 Pgrmc2 Ncs1 Pno1 Ubr3 Epha3 Cnn3 Nkx3-1 Flywch1 Fscn1 Sorcs2 Arhgef17 Tmem185a Wipi1 Dlx2 Stx3 Gstt1 Lancl1 Pla2g7 Dcbld2 Camk1d St3gal5 Rbpms2 Tie1 Gtf3c5
Ccng1 Pi4ka Adgrg6 Pcbd1 Cdc42bpb Ctnna2 Hspbp1 Inka1 Btla Usp12 Trmt10a St3gal1 Tjp2 Lypd6b She Crem Tlr5 Prag1 Rec8 Pram1 Lzic Aen Nfil3 Csnk1d Rasgrp3
Krabd3 Sfmbt2 Pea15a Spred1 Dcakd Tspo Dusp5 Frk Lrch3 Larp7 Plaat3 Msh6 Bcl2 Frzb Stat5a Tnfsf11 Cd6 Cd38 Mllt3 Ralgps2 Trpm6 Tmem9 Lama5 Shroom3 Card6
Tespa1 Il15 Lxn Macroh2a1 Tmem59l Parp8 Zfp36l2 Bspry Olfm3 Smad3 Cacnb1 Tmem43 Ssbp2 Slc16a10 Sh3bgrl2 Nmt2 Cul7 Mctp2 Slc9a9 Slc19a2 Slc39a10 Rcn1 Zfp354c Gsn Ank
Abcc4 Me1 Dlg3 Kif13a Fst Tulp4 Htr7 Ccdc112 Iqgap2 Susd5 Gdpd2 Plekhh3 Slc15a3 Cdk17 Wnt2 S100a4 Efna4 Grik5 Neto2 Tubb6 Dusp18 Rps27l Tab2 Glg1 Sp5
Plpbp Cd81 Pou6f1 Arid5a Tsc22d1 Fundc1 Gpr68 Aff3 Crip1 Wnt3 Vangl2 Egr1 Spata18 Capn5 Prune2 Myo1c Nmi Reep5 Asap3 Azin1 Frmpd1 Tnfrsf10b YAE1 Mtcl1 Mtch2 Lpxn
Rprm Klk8 Mllt6 Neurl3 Rchy1 Srgap1 Hmgn3 Rpgrip1 Psrc1 2900026A02Rik Lix1 Tnfaip6 Slc12a7 Pltp Dnmt3b Glb1l2 Tdrp Tlr7 Serpini1 Map4k4 Col6a3 Prrg4 Nid1 Paqr8 Oaz2
Stab1 Erln Capg Gpr171 Fam174b Eda2r Slit2 Smap2 Dkkl1 Gabpb1 Large2 Tbx21 Cyp1b1 Stn1 Gp1bb Fam168a Ngly1 Id3 Ddx4 Copz2 Cct3 Tnc Polk Tnfaip1 Cps1
Pdgfra Epcam Spmip6 Cd34 Pkp2 Nek6 Tbc1d22b Lrrfip2 Pald1 Plod2 Flrt3 Rcor2 Esrp2 Igf2 Slc3a2 Pak1ip1 Il6 Cpped1 Bend4 Sgtb Pcp4l1 Myo1b Maged2 Nckap1l Mark3
Aebp2 Ercc5 Tlcd4 Nhsl3 Cstpp1 Ptk2 Grm6 Nalf1 Sik2 Fgf3 Mdfi Nmnat2 Spire1 Syde2 Lag3 Serp2 Arhgap35 Rbpms Parp3 Cd180 Ipo9 Mboat2 Rras2 Emp1 Tnik
Crtap Epb41l5 Mex3a Chd3 Inpp1 Dnmt3a Kazn Eif3m Ptprj Il6st Mchr1 Atp2a2 Socs2 Scn3b Cfap36 Dbn1 Maged1 Thbd Il2ra Tspan13 Enah Adam9 Ext1 Ulbp1 St6gal1
Spag9 Nrgn Gria2 Las1l Zfp385b Kcne3 Ppa1 Dusp16 Wt1 Golm1 Clnk Acvr1b Eno2 Cdh6 Ndrg2 Col18a1 Glis2 Lpin2 Mrpl16 Specc1 Serinc5 Cd9 Tshz3 Add2 Pglyrp2
Tead3 Kif7 Ywhaq Il1rl1 Txndc16 Tnxb Tnfsf13b Armcx2 Cep85l Hspe1 Lrrn3 Hdac9 P3h3 Nckap1 Etv5 Creb3 Serpinb7 Cmtm5 Amotl1 Ccdc102a Mindy3 St8sia6 Gimap4 Dtnbp1 Shf
Cldn7 Dlk1 Osm Ctnna1 Foxj3 P2ry1 Skil Tmem154 Flt3 Gcnt1 Abcd3 Parvb Tpm4 Hspa12b Rag2 Pcyt1b Itga8 Epcip Arhgap28 Arhgap6 Fxyd1 Tlnrd1 Dysf Castor2 Hoxa10
Phtf1 Parp9 Dnajc10 Spats2 Cyp39a1 C1qtnf6 Cryl1 Sh2b3 Plscr2 Gzmb Ntn4 Smurf1 Armcx6 B4galt4 Tubb2a Gnai1 Sgk1 Adgrg1 Dkk2 Pex5 Src Acvrl1 Oaf Xpc Hs3st1
Ppp1r13b Upk1b Arhgap29 Exoc4 P2rx4 Wsb2 Perp Il13 Gfpt1 Map4 Susd6 Snx24 Card11 Marcksl1 Prkar1a Sdc3 Ak1 Bbx Sox13 Lrp12 Spint1 Mgmt Lmna Hoxa7 Arhgap23
Kidins220 Exoc3 IFI27L2 Lrrc38 Acp5 Pitpnm2 Cavin1 Txnl4a B4galnt3 Matn1 Hs6st1 Pcdh19 Ptprk Ripor1 Pgrmc1 Syngap1 Jag2 Lcp1 Tmem176b Map3k7 Plcg1 Ephb2 Pakap Orai2 Scpep1
Celf1 Slc23a2 Msn Cttnbp2nl Ddx21 Muc13 Phldb1 Brinp1 Rgmb Il5 Csgalnact1 Bcar3 Arap2

Down-regulated or lower (1052):
Il1r2, Snx9, Ccm2l, Snapc5, Agtpbp1, Ythdf2, Sirpa, Mtss1, Bin3, Alox5ap, Pon3, Plekhf1, Tsen54, Rab11fip3, Csnk2b, Sel1l, Myo1d, Rell1, Twf2, Fbxo22, Gla, Hvcn1, Mpnd, Flvcr1, Decr2,
Fam53c, Stk24, Slco4a1, Pip5k1c, Adgrg7, Mat2b, Birc2, Tmc4, Sfxn3, Plcg2, Zc3h11a, Mindy1, Rexo2, Itgam, Prtn3, Rmnd5b, Slco3a1, Pcyox1, Bdh1, Lrpprc, Man2b2, Atp2a3, Flii, Nfe2, Hnmt,
Swap70, Depdc1b, Cdhr4, Hsdl1, Snx20, Nln, Elane, Hnrnpul1, Il6ra, Mast3, Mcm6, Pitpnm1, Acss1, Lyl1, Plekhh2, Trim45, Pi16, Thy1, Ctsz, Abcb6, Fam217b, Arhgdib, Septin8, Rbm20, Dbp,
Slc43a2, Sorl1, Slc22a4, Cebpb, Ech1, Mgll, Brpf1, Tmbim6, Plcb2, Ncf1, Sytl1, Bpifc, Ccnb2, Dnajc19, Ccsap, Lipg, Mpc1, Itm2b, Plppr3, Cbx2, Lta4h, Ubp1, Mrpl24, Abca7, Tom1,
Lrrc47, Gpr160, Tap1, Sla, Tnfrsf21, Arf1, Nat8l, Gda, Dmxl2, Mfap3l, Esd, Lpgat1, Mansc1, Adgre5, Srxn1, Lcp2, Nt5c2, Tubb4b, Rad23a, Tmem40, Dock9, Mvd, Kri1, Pxylp1, Rab3gap2,
Mapkapk3, Qsox1, Chd1l, Cep164, Vash2, Pik3cd, Bckdha, Aldoa, FTL, Keap1, Uaca, Smim24, Mgst3, Pdxk, Hmox2, Selenon, Carns1, Akna, Fnbp1l, Il16, Chmp2a, Aldh2, Casz1, Ddx23, Rnf157,
Rbm33, Rab27a, Htra2, Was, Nlrc5, H3-3A, Piga, Pak1, Pkn1, S100a8, Kcng2, Atg9b, Brd2, Atg101, Wdhd1, Rhou, Man2a1, Cebpa, Tbc1d2b, Hsd17b10, Mrpl51, Hnrnpll, Psmd5, Atxn7l1, Vcam1, Cd300a,
Stt3b, Stk10, Htatip2, Bri3bp, Dhdds, Pip4k2b, Synj2, Fam110c, Mfsd1, Iqce, Lnx2, Nrg2, Xtbd1, Gas7, Deptor, Atg7, Aoah, Lamb3, Akr1b1, Mfsd6, Matk, Col4a2, Cables1, Nlrx1, Hexa,
As3mt, Comt, Ncstn, Vit, Vasp, Ginm1, Srp9, Rpl36al, Eepd1, Mtarc2, Kdm1a, Prr5l, Sharpin, Tkt, Wwp2, Entpd1, Creg1, Nhsl2, Anp32a, Sco1, Galm, Atp8a1, Wbp1, Rhoj, Pacs1,
Msrb1, Trappc10, Dclre1b, Arhgap45, Pmp22, Fbxo7, Tyrobp, Retsat, Ptpn1, Tm7sf3, Cd14, Smarca2, Slc13a2, Htr2a, Fuom, Selenom, Afap1, Ccdc32, Mrtfa, Susd1, Chpf2, Zcchc3, Pde8a, Ubald2, Card19,
HLA-DMA, Fam167b, Ehd4, Rnd1, Kif23, Ccdc85a, Ece1, Erp29, Qtman, Msra, Cox15, Sec61b, Gzf1, Nacc2, Scly, Ctsg, Dennd11, Sdr42e1, Cd37, Ankrd9, Aldh4a1, Ly6e, Slc32a1, Tapbp, Adgrl4,
Dlat, Tle6, Phf19, Gltp, Pmf1, Ncf4, Fam107b, Btk, Tcirg1, Atp6v0c, Neurl1a, Ramp1, Nadk, Tnfrsf8, Adss1, Pxn, Arsb, Smpdl3a, Arrb2, Pgcka1, Dennd1c, B3gnt8, Rab17, Scp2, Arl11,
Glrx, Tmem86a, Slc68a1, Slc7a7, Rfxank, Edc3, Map3k4, Pgd, Cenpu, Nlrp12, Lrrk2, F10, Klhl5, Rtcb, Dhcr24, Acot11, Gpx3, Rassf1, Ptpn22, Ccpg1, Cuedc2, Cebpd, Gpx1, Tmem98, Ralbp1,
Pafah1b3, Map4k5, Ikbke, Slc8b1, Cep131, Exoc6b, Pgm1, Abcc1, Pygl, Mogat2, Tex2, Metrn, Rasgrp2, Srgap2, Lonp1, Cdc45, Vps26b, Mpp1, Prc1, Bcs1l, Acot9, Aplp2, Lat2, Man2c1, Pde9a,
Myo7a, Spryd3, Plekha2, Qdpr, Ucp2, Jdp2, Sdhd, Panx1, Acadm, Gsr, Acsl5, Arhgef18, Tmem156, Colgalt1, Dgka, Dbnl, Mccc2, Fbxo31, Pde2a, Plin2, Plpp5, Fry, Pigq, Slc66a2, Cpd,
Fkbp1b, Sgsh, Nrg1, Kansl1, Impa2, Rab24, E2f8, Dhx58, Dstn, Nucb2, F13a1, Smpd1, Mtus1, Cnpy2, Clic4, Hsd17b11, Acap3, Ldlrap1, Sipa1, Stk4, Uqcrb, Acly, Rab32, Hacd1, Cd84,
Cebpe, Fam20c, Tbxas1, Ppp1r21, Ctsb, Kif21b, Rcsd1, Sgms2, Tsc22d4, Dock1, Entpd7, Cytip, Sipa1l1, Mms19, Mfn2, N4bp3, Prkag1, Psat1, Nlrc4, Stx8, Hemk1, Tnfrsf1a, Cldn15, Rab5c, Poc1b,
Anxa3, Fkbp14, Prkcb, Lamtor2, Vps28, P2rx3, Macrod1, Nr2c2ap, KIAA0930, Cited4, Plekhg3, Atf4, Arhgap27, Hs1bp3, Zc2hc1a, Pim1, Aacs, Tm6sf1, Ssbp3, Nherf1, Fcer1g, Prrc1, Klf13, Gnpda1, Cfap57,
Paqr5, Bak1, Btf3, Orai1, Nup62, Nubp2, Gpsm2, Scml4, Rogdi, Mink1, Hcls1, Rsu1, Nrg4, Bace1, Cant1, Trim8, Gpr157, Lasp1, Slc2a8, Gba1, Qrfp, Otulinl, Cenpx, Plin3, Uqcrfs1,
Mcmbp, Alas1, Gars1, Pld4, Lhfpl2, Dock2, Ube2a, Sec14l1, Prss57, Trip10, Flot2, Ppp2r5a, Psme3ip1, Dars1, Ica1, Kalrn, Lpin1, Uap1l1, Tbc1d8, Plbd2, Tnk2, Aldoc, Syngr2, Hsd11b1, Sh3tc1,
Gstcd, Xbp1, Ropn1l, Adipor1, F7, Inpp5j, Hoxb3, Cxcr4, Rnf166, Nebl, Tmem229b, Vps26c, Dync2li1, Ttc7, Ggta1, Psma5, Odc1, Llgl2, Degs2, Aurka, Spi1, Lman2, Efhd2, Cdca2, Dgat1,
Ifi30, Emilin1, Slc35c1, Evi2b, Elovl7, Clec12a, Vegfa, Slpi, Hps4, Slc19a1, Prex1, Cln6, Arhgap4, Cyrib, Dnmt3l, Kdm2b, Cerk, Limd2, KIAA0040, Arhgap31, Cst7, Bmal1, Pnpla7, Amz1, Ikbkb,
Ttk, Slc25a29, Capn1, Abcd2, Septin1, Aco1, Phactr2, Mtfr2, Polg, Ints12, Themis2, Ccno, Sgpp1, Trappc6a, Ext2, Slc16a3, Bco2, Padi4, Fgd3, Mip, Slc25a10, M6pr, Arhgap19, Rhobtb1, Celsr3,
Lrrc25, Hmga1, Fads6, Sh3bp1, Jak1, Rad54l, Bambi, Arsa, Dpy30, Kcnab2, Mob3b, Lfng, pc, Nup160, Dlgap5, Gadd45a, Zmynd8, Fgl2, Snrk, Sephs2, Pctp, Plod1, Nfam1, Gna12, Mgam,
Tor4a, Poc1a, Fhip1b, Man1c1, Poglut2, Col11a2, Acox3, Sqor, Slc2a3, Rtf2, Plekhg1, Rnasel, Nav2, Acap1, Kremen1, Mefv, Polr1g, Hebp1, Sh3pxd2b, Plekho1, Parvg, Fkbp5, Ttc39c, Mcfd2, Pdk1,
Lmo4, Mrpl52, Dctn1, Ormdl2, Fam174a, Dok3, Kat14, Nploc4, Rnf130, Unc119, Pglyrp1, Rspo1, Slc18a1, B3gnt2, Galns, Pttg1ip, Wdr5, Zbtb11, Psmf1, N4bp2l1, Gca, Pdcd4, Dhrs7, Ctnnbl1, Pik3cb,
B2m, Ifngr1, Pex26, Mogs, Tifab, Naaa, Usp44, Pttg1, Rapgef6, Prkcz, Camta1, Nbeal2, Tmem79, Sirt7, Igsf6, Man2b1, Ampd2, Myl10, Ptk2b, Creb3l2, Cpne2, Ednra, Aup1, Snap47, S100a11,
Ints4, Gmfg, Ntpcr, Jup, Scamp2, Ostf1, Tspan32, Map3k10, Vps35l, Coasy, Scarf1, Brap, Cass4, P4hb, Spata13, Cyba, Ada, Hdac10, Tapbpl, Abhd5, Fxyd7, Echs1, Net1, Tle5, Aga,
Gnl2, Tnfrsf1b, Lbp, Tst, Sh3kbp1, Hip1r, Hpgd, Gpr132, Ero1b, Helb, Fhip1a, Ubash3a, Fech, Tnip1, Lpcat1, Tnfsf14, Rnf217, Nagpa, Antxr2, Stom, Gmip, Plac8, Fgd4, Sort1, Mier2,
Aff1, Mthfsd, Osbp, Acsl1, Cyth3, Slc48a1, Tprn, Lpcat2, Chst12, Mtm1, Lhfpl1, Acadvl, Ilf2, Peli2, Mtf1, Rasa2, Slc44a4, Mgat1, Uck2, Fmo5, Sdf2l1, Galc, Unc13c, Ralb, Ctdsp1,
Ccdc22, Atf5, Os9, Cdh23, Elf1, Rpia, Oser1, Iqsec1, Plagl2, Reep4, Ap5b1, Mxd1, Prss16, Dlec1, Nek1, Ring1, Prkag2, Nod1, Ptgir, Brk1, Tacc3, Actn4, Tlcd2, Pnpla2, Pbxip1,
Sash1, Nim1k, Glt1d1, Zw10, Nrp2, Sun2, Jade2, Coa4, Dgkd, Thbs1, G6pdx, Sdc2, Rab31, Aldh1b1, Abcd1, Psmb8, Trak1, Timp2, Trim6, B4galnt4, Plxnd1, Mybl2, Fermt3, Stxbp5, Mcm3ap,
Sapcd2, Miga1, Kif15, Prelid1, Soat1, Cacfd1, Ptcd2, Rgs14, Aebp1, Ppp2r3a, Emc1, H1f0, Acot13, Tfec, Ago4, Dmac2, Pik3ap1, Six1, Me2, Cd276, Cep128, Dnajc6, 2510039O18Rik, Fastk, Surf4,
Khk, Tyk2, Mag, RNASET2, Sidt2, Mppe1, Napsa, Stx2, Mocos, Taldo1, Sik1, Scnn1a, Spsb4, Actn1, Rin3, Hjurp, P2rx1, Arhgef6, Kcnh5, Mylk, Fxyd5, Pcsk9, Adgrg3, Pmm2, Gclc,
Zfand2a, Pde7a, Tex264, Entrep3, Ldha, Rfx1, Brms1, Mid1ip1, Manf, Spmip4, Phaf1, Myo1f, Oxa1l, Spidr, Hk3, Calu, Ndufb5, Itgb2, Usf1, Tent5a, Cstb, Plekha8, Rinl, St14, Dok2,
Tmx4, Elmod3, Mapk1, Uba7, Slc40a1, Dip2a, Cd24a, B4galt6, Mrpl19, Psmb9, Fam43a, Sema4a, Ak2, Dhx8, Osbpl2, Ptgr1, Rbm15, Tmem50b, Tap2, Thra, Atp1a3, Gusb, Tmem248, Dock5, Irak3,
Rab11fip4, Tpx2, Pnpo, Map2k7, Srp68, Trerf1, Cbx4, Fes, Cdca8, Abhd11, Lyst, Ptpn6, Snrnp70, Dgat2, Rapsn, Acta2, Tmem108, Btnl9, Ndc80, H6pd, Atp1b1, B4galnt1, Ap5z1, Bltp3b, Pole2,
Map4k2, Dgkz, Ebi3, Lrig1, Hoxb4, Tuba8, Slc17a9, Gm2a, Rpusd4, Dpcd, Glce, Thap11, Ift140, Sigirr, Aplf, Arid3a, Daam1, Ethe1, Insig1, Riok1, Lgals3bp, Fkbpl, Gypc, Irf2bp2, Mrps18a,
Hdac7, Git2, Ankrd63, Atg9a, Macir, St7, Relt, Tnfaip2, Mob2, Rhog, Dap, Xdh, Sord, Dpp9, Arap3, Stc2, Mpst, Arel1, Elavl2, Ppm1f, Ampd3, Rnaseh2a, Igf1, Nup50, Arpc1b, Irag2,
Pla2g4a, Ccm2, Mgst2, Pomgnt2, Sipa1l2, Glis3, Sp100, Mreg, Sav1, Lima1, Gys1, Pigs, Mpo, Rps6ka1, Man1a, Coro7, Arhgap15, Gclm, Idh1, Fam185a, Agfg2, Ccn3, Ogfod2, Pheta1, Grn,
Paox, App, Gbe1, Runx1, Tbc1d10c, Kdg4, Asdurf, Abcg1, Hsdl2, Angpt1, Fuca2, Prdx5, Tm7sf2, Tax1bp1, Aldh1a3, Dgkg, Sem1, Frat2, Rgcc, Lonrf1, Ndufa5, Ripk1, Incenp, Gramd2b, Slc26a6,
Gsdmd, Emp3, Mapk7, Dync2i2, Fen1, Chlsn, Tpcn1, E2f1, Snx15, Trabd, Cndp2, S100a1, Slc26a1, Sec24d, Tgm2, Rassf5, Rapgef3, Pxk, Cfp, Tmem234, WASHC2C, Gsto1, Cdk2ap2, Tspoap1, Adam15
